Gene set: SUCNR1 knockdown 96h HT29
Species: Homo sapiens
Database: Enrichr library L1000 Kinase and GPCR Perturbations
Set type: genes differentially expressed after knockdown, knockout, mutation or overexpression of the named gene
Resource: https://clue.io/

Up-regulated or higher (300):
PIK3R2, MAPKAPK2, SLC25A1, SAYSD1, PRKAA2, PIK3C2G, AGTR2, CPS1-IT1, LOC100287483, TRAPPC3, OR1E1, DEPDC5, RPL39, CHRNB4, NELFA, OR12D3, TLR6, WIZ, ZNF446, PEX16, ENOX2, HES1, ALMS1, PURG, THAP9,
HTR1A, STEEP1, POU2F1, CFHR5, PEAK1, TMEM184C, IFNA5, CIAO1, PSMF1, CRHBP, OPCML, PLAC1, EEF1A1, PRIM2, MYO5A, IGHMBP2, ZNF549, YBX3, ANXA2P1, ASIC1, LSM3, LARS2, POLR2B, MAN2B2, MAS1,
EPS15L1, DLG2, MUC8, LOC92249, MAGEB4, GNPTAB, LOC100272228, MUSK, IQCH, CDH7, MED9, GPX5, EPS15, LETM1, MFN1, KRT9, DCAF10, PPDPF, TEC, OR10C1, PYGO1, ADRA1B, TRPC7, HLA-DOB, CRYBB2P1,
TRGV5, HS3ST3B1, LINC00597, ADAM22, OR7E156P, ZNF550, ZRSR2, RPS27, ELSPBP1, CEP41, RPS23, TEX15, FARS2, HES2, NUDT13, FAM89B, BMP8B, G3BP1, OR7A5, SIGLEC8, ALOXE3, YLPM1, CDY1, LINC00574, TNIP1,
RREB1, SH3BP4, TAF9B, STOML1, WWOX, KRT33B, GNL2, ZNF175, EPHA1, KIR2DL1, ERCC5, PDCD4, ACOX3, ACADSB, TSEN2, C1QL1, CEP290, RGS12, MAB21L1, TSR2, NR3C1, DENND2D, PRKCE, UTP3, VPS39,
FAM149B1, MTMR14, ABHD6, NGDN, EHMT1, ABHD8, DLGAP2, BRS3, HDLBP, CRB1, MZF1, WDR70, NECAP2, CRELD2, MLNR, THUMPD1, RPL18, ZC3H3, KLHDC2, H2AC4, HLA-DRB4, GNB1L, TTC4, TTC21B, HTN1,
ZKSCAN5, MICAL3, DHRS7, DOP1B, KNL1, EDDM3B, CPVL, GLP2R, TMEM161A, HIPK2, SEC23IP, RLN2, MAMLD1, USB1, ADARB2, BMP10, AMELX, GRIA3, CYP4F12, CYP27A1, MAPK8IP1, STXBP5L, RMND5B, BCAN, WDR1,
MED12, CTAG2, POMT2, HTR1D, PAFAH2, SENP7, RORB, XPNPEP2, HRG, PARVB, GAS8-AS1, FGF12, CDK9, FERRY3, TRPV5, SKA1, SSX3, PFKFB1, POU3F3, SLC25A10, FARSA, TMEM33, FOXRED2, NXPH4, RNF126,
IFNA1, PON1, GDAP2, CROCC, PPRC1, SPO11, KLRC3, SLC26A2, ITGB3BP, BBS9, RBMY2FP, FCF1, MCF2L2, PLAAT1, CIRSR, ZNF350, FAM204A, CPSF6, AP4E1, RPL27, VPS37C, CRYBB3, ZCCHC4, GFER, TAF7L,
TTF1, UMPS, KXD1, TNR, HLA-DRA, TACR1, RING1, CD180, TRIP11, BTG3, GOSR2, TOGARAM1, H4C6, ZBTB5, PRKG2, RBM41, CEP131, SPAG11A, ZCWPW1, TPT1P8, TXNRD2, IL15, DNAJC4, RABEPK, IFNA21,
JUN, ATG7, PLEKHA2, SMR3B, PPIA, DNM2, SIGLEC7, POU4F2, FAM13C, SSX1, CSTF2, ABCC9, XPOT, LPIN1, RNF138, ZMYM1, LCP1, CERNA1, PCCA, THOC6, KLHL28, RPS12, GH2, CYP7A1, SPACA1,
DVL2, IFIT1, CYP2C19, GTF2F1, SEPTIN2, STX17, MC2R, COQ8B, ZNF780B, UBAP2L, CACTIN, DGCR11, CALM2, ELL, SLITRK3, GABRB2, MAP2K5, RABL6, LOC51145, CACNA1G, FNBP1, CC2D1A, FZD9, DOK3, ZNF324B

Down-regulated or lower (300):
RAB1B, PCNA, FAAH, PNMA3, ZC3H7A, ARHGAP1, RSU1, THRA, PRB3, GNPDA1, ABCC1, FAM66D, RYK, GRM1, CSRP1, CYP2R1, PPP2R5A, KCNQ1DN, ANK2, PAPPA, B9D2, PALS2, SEPTIN8, BCL2, PPP2CB,
RPL3L, THEM6, MAP3K7, GPR37, MAPK3, FRY, IFT52, E2F1, PART1, C1orf116, NENF, MAP6D1, PDGFB, UCP3, FNDC8, VDAC1, EFCC1, FXYD7, ZNF185, CEACAM6, DNAJB12, LIMK1, RPS18, DLX6, TCF3,
SHANK1, PDX1, MISP, MCM6, KLK14, HACD3, PARP8, CNPY4, ATP6V0A4, PPIG, AP2A2, MGAT3, ADGRF1, MPPED1, KPTN, MORF4L1, DCK, CAMK1D, LRRC3, CDK11A, TYK2, LOC100129648, RNF123, SEMA6B, ROR2,
PGAM2, LOC100294145, PCDHB1, FFAR3, NUMB, ZNF174, TREH, CHRNA2, COLEC10, PSMA1, OSM, GP2, KIF2A, SIX1, KSR1, EPHX1, SCTR, CIDEA, SIM2, PLA2G12A, MAP3K5, SLC22A17, ELK1, FLT3LG, CACNA1A,
TRPM2, RBPJL, RUNX1, MTSS1, KIFBP, PDE11A, C16orf95, KLHL11, MAP3K10, SRSF10, MAP3K6, ZC3HAV1, MTOR, DCAF15, KANK3, CFAP74, SLC25A13, ZNF771, ACSL3, PRRG2, NCOA3, ANO2, GLRB, ARCN1, VSIG10,
AIMP1, FBXW10B, PDCD2, PAM16, C22orf31, IRGC, RPIA, GK, RABEP2, NCAPD3, FAT2, CPNE7, GRIN1, NIPAL3, GRIN2C, SEMA4A, TONSL, CTNNBIP1, SEMA3B, CTRL, AGER, CATSPERG, COL4A4, PDE6A, AKAP4,
PDS5B, SZRD1, CD36, GNB1, CHD7, MTO1, CFAP46, DUSP3, LHFPL6, KIF21B, LOC81691, HAO1, BCAS4, SMYD3, HEXB, FUBP1, MOBP, TLK2, CALM1, GMEB2, SOX30, APPBP2, LBR, CCDC87, MR1,
ZNF304, SEPTIN11, DOT1L, LAP3, ZNF623, B3GALNT1, PLAGL2, RAB40C, UBE2N, LAMA1, PITX3, LIMD2, UBE2D3, GPR162, CANT1, FSTL3, RETREG3, DUSP9, TRO, AVP, CYB561, GNAT1, CDK20, H2BC9, HNRNPDL,
PRDM11, MEF2D, SLC10A3, PPP6R2, EFR3B, GP6, IAPP, SPAG7, PNPLA2, PML, ALG5, POLH, EGFL7, CYTL1, MBD4, BICRAL, PDLIM5, PRB4, TUBBP5, VPS35L, ALPI, PCDHGA9, HNRNPH3, NDUFA3, CELA2A,
LPO, DDR2, FAM107A, NGRN, ZNF133, POFUT2, PCDHA5, NOS3, EIF2S3, FGF16, SLC26A1, FOXE3, GATA3, TWIST1, SLC25A22, SMG6, FOXP3, BLTP2, ITM2B, KAT8, FAM168B, LOC157627, MGAT5, VCPIP1, MIP,
TBK1, NPFFR1, KCNC3, WSB1, NLE1, POLA1, ETV7, TPT1, CSNK1G1, RPS24, PRORP, HMOX2, NEU2, SHH, RPS10, UGDH, SCNN1A, DHX34, SNTG2, RFNG, XAB2, PLEKHH3, RPS4X, MADD, ZNF264,
ZBP1, HOXB5, GLB1, INO80D, CIDEC, NGB, TACC1, LOC100506571, PPY2P, CMPK1, OR7C1, TUBB7P, PBRM1, SNRPC, TRIOBP, VOPP1, WSB2, CEBPE, BAG1, RGR, SGCA, PIN1P1, STX11, RAB5IF, TALDO1
